# CPC014 HCC515 6H-BRD-A06929388-10.0

Organism: Homo sapiens
Source: Enrichr library LINCS L1000 Chem Pert
Set type: genes differentially expressed after treatment with a drug or compound
Resource: https://clue.io/

Up-regulated or higher (37):
AAGAB, AAK1, ALDOB, AMT, AMZ2, ANKRD12, APEH, CASKIN2, CD81, CDC40, CDHR1, CEBPZ, CLN3, CREB1, DICER1, EP300, ERGIC3, ERLIN1, FPGS, HEMK1, HSP90B1, HSPH1, IGF1R, IGHM, IRS4,
LYRM1, MELK, PHGDH, POLD4, PRR5, PTK2B, SNHG20, TBC1D1, TMEM258, WASHC3, WDR7, ZNF586

Down-regulated or lower (25):
- ACOX1 (acyl-CoA oxidase 1)
- AOAH (acyloxyacyl hydrolase)
- ASS1 (argininosuccinate synthase 1)
- ATP5PO (ATP synthase peripheral stalk subunit OSCP)
- BCKDHB (branched chain keto acid dehydrogenase E1 subunit beta)
- BCL7A (BAF chromatin remodeling complex subunit BCL7A)
- BRD4 (bromodomain containing 4)
- CA5BP1 (carbonic anhydrase 5B pseudogene 1)
- CENPS (centromere protein S)
- CPSF7 (cleavage and polyadenylation specific factor 7)
- CSNK1A1 (casein kinase 1 alpha 1)
- CTNNA1 (catenin alpha 1)
- DPT (dermatopontin)
- DRD1 (dopamine receptor D1)
- ESRP2 (epithelial splicing regulatory protein 2)
- EVPL (envoplakin)
- EYA2 (EYA transcriptional coactivator and phosphatase 2)
- HBS1L (HBS1 like translational GTPase)
- HNRNPL (heterogeneous nuclear ribonucleoprotein L)
- IGFBP2 (insulin like growth factor binding protein 2)
- KLHL22 (kelch like family member 22)
- PLEKHH3 (pleckstrin homology, MyTH4 and FERM domain containing H3)
- PPIG (peptidylprolyl isomerase G)
- PUM2 (pumilio RNA binding family member 2)
- ZSWIM1 (zinc finger SWIM-type containing 1)
